GSE188458 2 V 3 HYDROGEN PEROXIDE HUMAN
Homo sapiens, Enrichr library RummaGEO DrugPerturbations 2025

Study: GSE188458
Set type: genes differentially expressed after treatment with a drug or compound
Resource: https://rummageo.com/

Up-regulated or higher (496):
AARS1, ABCA12, ABCC3, ABHD4, ABLIM3, ABRAXAS1, ABTB2, ACD, ACSL1, ADAMTS2, ADM2, AEN, AFF1, AFF3, AGBL5, AGTRAP, AHCYL2, AHNAK2, ALAS1, ALDH1L2, ALDH2, AMOTL1, ANGPTL4, ANKRD42, ANKZF1,
ANPEP, ANTXR2, ANXA4, AP1S1, AP3S2, APCDD1L, APOBEC3C, AREG, ARHGAP12, ARHGEF2, ARL8B, ARMC9, ASNS, ATF3, ATF4, ATG14, ATG9A, ATP2B4, ATP6V0A1, BAX, BBC3, BCL11B, BCL2L1, BECN1, BHMT2,
BLCAP, BMAL1, BTG2, BTRC, C14orf132, C1RL, CAMK1G, CAMTA2, CARS1, CAVIN2, CBLN3, CCND1, CCNL2, CD109, CD163L1, CD44, CDH26, CDKN2B, CDPF1, CEBPB, CEBPG, CES2, CHAC1, CHST11, CHST2,
CLCA2, CLCN7, CLDN1, CLIP3, CLMP, CLN8, CLTCL1, CMBL, CNOT12, COL4A5, COL6A3, COL7A1, COMT, COPA, CPNE7, CPNE8, CREBRF, CRELD1, CSNK1A1, CSNK1D, CSNK1G1, CSNK2B, CSTB, CTSB, CTSD,
CTSL, CYFIP2, CYP4F2, DACH2, DCAF8, DDIT3, DDIT4, DDR1, DENND2B, DGKA, DHRS7, DMBT1, DNAL4, DNASE2, DNER, DOCK4, DOCK6, DOK7, DPF2, DUSP3, DUSP4, DYNLT4, DYRK3, DYSF, ECE1,
EDA2R, EGFR, EHD3, EIF1B, EIF4EBP1, EML2, ENPP2, EPAS1, EPHX1, EREG, ERN1, EXOC6B, FAM167A, FAM219B, FAM241A, FASN, FBLIM1, FBXO44, FDXR, FGFR1, FKBP1A, FLCN, FLNB, FLYWCH1, FMNL3,
FNBP4, FNDC4, FOXQ1, FTH1, FTL, FUCA1, G0S2, GADD45A, GARS1, GASK1B, GATD3, GDF15, GFPT1, GFPT2, GLI4, GLRX, GLT8D2, GOLGA8A, GPT2, GRINA, GRN, GSDME, GYPC, H1-0, H4C15,
HAND1, HECTD4, HEMK1, HIF1A, HIP1R, HIPK3, HM13, HMGA2, HMGCL, HMOX1, HPCAL1, HS1BP3, HSF4, HTRA1, IFI30, IFT140, IGFBP4, IL1B, INKA2, IP6K2, ISCU, ITGA2, ITGA3, ITPKC, JAK1,
JDP2, KATNIP, KCNG1, KCNMA1, KDM4A, KDM5B, KDM5C, KDM6B, KDM7A, KHNYN, KLF4, KLF9, KLHL7, LACC1, LAMB3, LAMP1, LARP6, LGALS3, LHFPL2, LOC102724560, LONP1, LPXN, LRP10, LTBP1, LURAP1L,
LY96, LZTS1, MAFF, MAFG, MANBA, MAP1LC3B, MAP4K4, MAPK11, MAPK6, MAPKAPK3, MARS1, MAST3, MCAM, MCC, MCL1, MDM2, METAP1, METTL25B, MILR1, MIMS2, MKNK2, MLLT11, MLXIP, MMAB, MMP14,
MOB3A, MOCOS, MORN4, MSRB2, MT1M, MTHFD1L, MTHFD2, MXD1, MXD4, MYLK, NADSYN1, NBR1, NDRG1, NDUFAF8, NIBAN1, NIPAL3, NNMT, NPAS2, NPRL2, NQO1, NR1D1, NRCAM, NTPCR, NUMB, NUPR1,
OCRL, OGA, OLAH, OPLAH, ORAI3, OSBPL3, OSBPL6, P4HTM, PACS2, PAPPA, PARP10, PCGF1, PCK2, PCMTD1, PCNX1, PDE8A, PFKFB4, PGPEP1, PHF1, PHGDH, PHLDA1, PHLDA3, PID1, PINK1, PLAT,
PLAU, PLEKHG4, PLIN2, PLK3, PLXNB1, PNKD, PNRC1, POLL, POPDC3, PORCN, POU2F2, PPFIBP1, PPP1R15A, PRG2, PRKAB2, PRNP, PSAT1, PSPH, PTGR1, PTPN13, PTPRM, PTPRS, PYGB, RAB27B, RAB9A,
RALA, RALGAPB, RASGRF2, RBCK1, RECQL5, RETREG3, RETSAT, RGL3, RHBDD1, RHBDD2, RHOQ, RIOK3, RND3, RNF10, RNF167, RNF187, RNF19B, RNF41, RNF44, ROBO1, ROBO3, RPS27L, RRM2B, RSPH3, RTL5,
SAMD14, SARS1, SBF1, SDC1, SEC14L2, SEPHS2, SERPINE2, SERTAD1, SESN1, SESN2, SH2B3, SH3BP5L, SH3KBP1, SH3TC1, SHC1, SHISA5, SHMT2, SIDT2, SIPA1L1, SIPA1L2, SLC12A6, SLC16A14, SLC19A2, SLC1A5, SLC20A1,
SLC26A11, SLC26A6, SLC2A3, SLC30A1, SLC35E2B, SLC37A2, SLC38A1, SLC3A2, SLC41A1, SLC67A1, SLC6A15, SLC6A9, SLC7A5, SLC9A1, SLFN5, SMG6, SMOX, SNAI2, SNRPN, SNX8, SP140, SPAM1, SPATA18, SPNS1, SPRY4,
SPX, SQSTM1, STAT2, STAT3, STAT6, STIM1, STK32C, STOM, STXBP1, STYXL1, SUSD6, SYNE3, SYT1, SYVN1, TALDO1, TARS1, TBC1D3L, TCEA1, TENM4, TENT5A, TEP1, TET3, TGFBI, TGFBR2, TGIF1,
TGM2, THBS2, TIMP4, TK2, TMBIM1, TMEM150A, TMEM268, TMEM8B, TNFRSF10B, TNFRSF10D, TNFRSF14, TOB2, TOGARAM1, TP53I3, TP53INP1, TPBG, TRANK1, TRIB1, TRIB2, TRIB3, TRIM16, TRIM22, TRIM38, TRPV2, TSC22D1,
TSC22D3, TSKU, TSPYL2, TTC17, TTLL1, UBE2H, UBE2L6, UBL4A, UBR2, UBTD1, ULBP1, UNC5B, UPP1, USP20, VAC14, VAT1, VDR, VEGFA, VLDLR, VPS11, WARS1, WASHC2C, WDFY2, WIPI2, WNT5A,
XPC, YBX3, YPEL2, ZBTB16, ZBTB40, ZDHHC9, ZFAND3, ZFP90, ZFTRAF1, ZKSCAN1, ZMAT3, ZMYM6, ZNF160, ZNF23, ZNF385A, ZNF419, ZNF425, ZNF471, ZNF561, ZNF697, ZPR1

Down-regulated or lower (850):
YWHAE, CALM1, KCNK6, NIF3L1, CTDSPL2, NEMP1, MTBP, USP1, ANKRD44, KIF23, NONO, BTG3, NOP56, H2AX, IL7R, SLTM, ATP10A, RAD51D, DDX3X, GCNT1, PPM1G, LYAR, TK1, MAZ, DDX56,
CREB3L2, STRIP2, HNRNPR, SKA3, HAUS6, ZNF100, FANCA, MFAP5, TRPC4, BRD8, KIF2C, GRAMD2B, CKAP2L, DPEP2, KIF11, MCM4, RRM2, C1orf198, NEIL3, AKT1, ZGRF1, XRN2, POLK, GPN3, NSD2,
RRM1, MCM8, NAA15, LIN9, BARD1, GLO1, RACGAP1, RBM12, SNX5, GNAQ, NUP153, ARSJ, NDE1, SKA1, TANK, HSPA8, MPHOSPH9, SPC25, MSH2, SAE1, CAMK4, TUBA1C, SET, CRELD2, CTPS1,
ESPL1, TFAP4, MLEC, C5orf34, PRR11, CDC25C, DEPDC1, SLC25A13, KHDRBS1, PHLPP2, ERLIN1, RHEB, RAD54B, MBNL1, ENDOG, NREP, TUBGCP3, CEP295, RAD51, PIMREG, SGO2, NUP43, SMC3, G3BP1, SYNE2,
IPO11, HMGB2, REEP4, CS, PTGER4, PRKD2, SAR1A, CEP97, DOCK2, MCM6, CSTF2T, CDCA2, CHTF18, PRC1, FZD7, CCN2, MSH6, DNMT1, HAT1, VRK1, SUN1, NCOA5, TOP3A, CDCA8, LPAR1,
DGCR8, NIP7, ZWINT, SMC4, FAM107B, PSMC3IP, ZWILCH, PSRC1, BRCA1, HNRNPD, FIGNL1, POTEF, ARL6IP1, LDHA, UBE2T, CENPE, COPB2, FANCM, RAB30, ENY2, KIF18B, CNKSR3, SEMA6D, RFLNB, RHOA,
CAMK2D, YWHAH, MCM7, SLC7A1, CNRIP1, PIK3R4, RTL8B, IGFBP5, HSPD1, WDR76, NUDCD1, POLE2, CENPA, SFXN1, SAMD4A, CENPM, SLF1, SAPCD2, TMEM201, CEBPZ, NCAPG, TSPYL4, PKMYT1, TUBA4A, ATP8B1,
FAM110A, HMGB3, LBR, GPR176, CYB5B, CALR, DHCR24, CTCF, SLC25A5, CRIM1, DDX39A, LDLR, SANBR, TAF5L, CYB5A, POLR1B, PLK1, CEP128, TPX2, HNRNPK, RFC3, EXOSC10, CORO1C, CCDC85C, SGK1,
CDC27, CLSPN, NUP50, CALU, HYLS1, IQGAP3, SPC24, CXCL12, PLCE1, DDIAS, XRCC2, HSP90B1, HNRNPA3, FAABTP, KIF14, NDC80, ENPP1, NID1, POC1A, ZNF207, HGH1, CSTF1, DSN1, SERTAD4, PCLAF,
TRAIP, DKC1, TRIM58, CCT5, POLA1, NPAT, ZNF530, RBBP8, GPD2, AHCTF1, SIX1, KCNE4, CBX1, POLD3, PTPRQ, CBX2, PRPS2, SERBP1, DIAPH3, CBX5, PDIA3, MCMBP, SLC8A1, DNA2, ARPC2,
ESCO2, TCOF1, CHAMP1, B4GALT4, TP53INP2, CDK2, RANGAP1, RAD54L, GAS2L3, DHX57, HSPE1, SETMAR, MAP3K5, NOM1, LIN54, PCMT1, NEK2, CCDC150, HAUS4, NDC1, HP1BP3, CDC25A, U2SURP, NUP62, VCL,
DYNC2I2, NEDD1, COL12A1, MYO19, SRSF2, DHFR, DNAJC5, NPR2, ANKRD40, TPM4, AURKA, NUP54, RAD21, CDC6, WBP11, CEP135, UCHL5, EHD4, FIRRM, DIAPH1, TRPC6, FGF1, MASTL, NPTN, MCM3,
EXOSC9, TACC3, U2AF1, SRSF7, POLR3K, EML4, ASXL1, PURB, VDAC3, CDC20, GEMIN4, SNRPA, DEPDC1B, HIRIP3, HMGXB4, PHACTR4, DNAJC9, ZNF680, RAD18, KIF20A, CDCA3, SMCHD1, SRSF1, SLFN11, NUP37,
OLFML3, CENPU, DAG1, NPM1, GEN1, GINS3, ARL6IP6, ACOD1, ATAD2, TEDC2, CKS2, RTL3, WDR62, CKS1B, BCLAF1, APLP2, ARHGAP29, WRAP53, SORT1, DTYMK, CDC45, ODF2, RUMY1, RAVER2, PRPF4,
GTSE1, MYH10, TENT4A, CDCA4, PBK, ACD, SSRP1, TRIM59, PTTG1, NUP155, CLN6, PPP1CC, RTTN, XRCC3, TSLIG3B, EME1, CCBE1, SGO1, CENPO, NXT1, PMM2, SCARA3, XPO4, SLBP, CPED1,
PHTF2, CDC7, HNRNPDL, OXCT1, DGKI, NRXN3, RBBP7, HNRNPU, USP13, MCM10, XRCC5, CCDC77, SLIT2, MCM5, SYNPO2, TMEM109, LRRC8C, OXTR, KPNA2, PBRM1, HASPIN, CCNB2, NUP88, KIF20B, UBE2C,
TPM3, CDCA7L, NCAPD2, RMI1, HNRNPC, KLF6, MIS18BP1, TLE4, ARHGAP17, ZMYND19, TUBB, GMNN, NRM, KIF24, RNF145, IRAG1, PSPC1, ARHGAP11A, RBM14-RBM4, LRRN3, ELAVL1, NUCB2, TTK, TRIM28, ERCC6L,
CTDSPL, HEATR3, RNF4, PSIP1, KMT5A, XRCC4, ALDH18A1, CNN1, PPP3R1, KIF15, CCNF, DDX11, STAMBPL1, PUS7, SLC7A2, SENP1, TOP2A, TEX30, SMARCC1, CKLF, HDGF, NNT, RBMX, TRIO, ATAD5,
FDPS, C2orf69, CDKN2C, AMOTL2, UBR7, NUDT15, SASS6, MPG, CENPK, GNPNAT1, POLE, ZNF367, LMOD1, THRAP3, SRSF6, DTL, NUDT21, SYNCRIP, SHMT1, SLC19A1, POLD1, DUT, ARAP2, LRIG1, UCK2,
MTMR4, CPAP, JADE1, IGF1R, SOAT1, STK39, TRA2B, ABCE1, FANCC, RANBP1, CDK1, KNTC1, CALD1, LRR1, LMO7, CENPN, RECQL, CENPQ, BRIX1, EXOSC8, DSCC1, SNRNP25, CKAP2, RNASEH2A, FANCE,
DDX10, RBL1, SRSF10, TRIP13, TIPE1, FANCI, LASP1, PPP3CA, SNRPD2, TROAP, SPDL1, TJP2, PLK4, CEP192, PTBP1, EXO1, SLC25A15, RAB33B, NES, WEE1, GK5, PARP1, RFC5, EMP2, VANGL1,
PRKDC, KIFC1, GGH, ARHGDIB, HNRNPF, SFPQ, RFC4, ARHGAP19, PDIA4, CTNNAL1, API5, E2F8, PCDH7, POLE3, PTMA, NAP1L4, STT3A, STMN1, PRPF38B, SUCLG2, SLC9D1, FANCG, H2AZ2, E2F1, ZNF726,
RHOBTB1, AURKB, SH3D19, PCNT, BLM, DCLRE1B, NUDCD2, RTF1, ANP32E, GSTCD, CHML, GPSM2, MRE11, FBXO43, FGF5, FSTL1, STX2, CHSY3, MEOX2, PCGF5, TFDP1, IFT25, TIMELESS, BUB3, NCBP3,
FOXE1, SUMO2, FN1, DARS2, CDCA5, SUPT16H, ORC6, ASPM, HMMR, TLCD3A, DHDDS, TUBB4B, SUN2, COL5A2, HMGN1, FUS, LSM2, ZW10, BIRC5, NUF2, ECT2, ILF2, NCAPG2, PHF19, ATP8B3,
FAR1, SAP130, GINS4, C12orf75, FERMT2, LMNB1, HMGB1, UNG, SHROOM2, ACTL6A, CHAF1A, RHNO1, CENPF, HROB, STIL, GINS2, CCNB1, RAD51AP1, CENPI, ANLN, MIS18A, HNRNPA1, FAM111B, PMEPA1, NUSAP1,
CENPW, TSR2, TBC1D4, RAN, PARP2, SERAC1, MAPRE1, CEMIP, FANCB, PKP4, NCBP1, UBA2, SKA2, DHX9, KIF18A, CMC2, NOP16, UGGT1, NCAPD3, TARDBP, FN3KRP, SNRNP40, CEP152, CDCA7, RAD23B,
HJURP, VEGFC, ALYREF, SPAG5, PALLD, PRIM2, MTCL2, ILF3, MED30, KPNB1, NCEH1, AAAS, ZBTB2, ITGA6, TMPO, GJD3, BRCA2, RAI1, TCF19, HNRNPAB, TCF20, VTA1, TOE1, ZC3H7A, CACYBP,
RRAD, SOAT2, CSE1L, MMS22L, PPRC1, HNRNPA2B1, TYMS, EPHA5, APOBEC3B, MELK, CTSC, HPRT1, TEDC1, KNL1, LZTS1, CCDC15, UXT, IPO9, NAV2, H2AZ1, SON, SFXN2, SF3B3, SMPD4, NOL10,
GMPS, NIN, KIF22, POLA2, CABLES2, TSPAN3, BUB1, CHAF1B, ING1, TMSB15B, PHF13, NUCKS1, SHCBP1, RUMY3, FBXO5, HELLS, NUP58, GBP1, ICMT, NTAN1, EZR, PXMP2, PHACTR2, MAP3K20, FMN2,
HAUS8, MAD2L1, PAICS, ASF1B, EXOSC2, RMI2, FOXM1, SEPHS1, CEP55, MTR, TOPBP1, ITGB1, TPM1, FEN1, CEP78, XPO1, HSP90AA1, FANCD2, COQ2, IPO7, TONSL, TXNDC5, BCL2L12, CDH2, CORIN,
CIP2A, TUBG1, CCNE2, TCERG1, TUBA1B, ANP32B, PRRX1, DEK, UBE2S, DEGS1, VPS72, DBF4, KIF5B, CDC25B, PPIF, CBX3, FAM111A, DHX15, HMGN2, CCDC137, NUP93, BRIP1, KNSTRN, SUV39H2, PAQR4,
KRT14, NOP58, POLR1A, SRPK1, SRSF9, SNRPF, DBF4B, HAS2, ACSL4, SLC71A2, KIF4A, WDHD1, DLGAP5, RFC2, RB1, MBOAT2, CCNA2, DCK, UHRF1, LMNB2, CKAP5, PRIMPOL, EZH2, TAF15, GINS1,
TTF2, CNTLN, PXDC1, NUP107, RECQL4, NAT10, C1orf174, LSM4, MTHFD1, PTGES3, TMEM106C, BUB1B, TICRR, MBIP, CAVIN1, JPT2, NUP188, BAZ1B, ARPIN-AP3S2, DONSON, CCT6A, SLC43A3, MYBL2, NUP205, SUV39H1,
SMC1A, CDKN3, HMG20B, RFWD3, INCENP, CCDC18, NASP, CPSF7, NCAPH, PA2G4, EPB41L2, TP53RK, OXSR1, MOCS1, SACK1D, CASP2, SLC7A6, VCAN, HDAC2, MLH1, PRIM1, RCC1, MKI67, ELOVL5, ANKRD9
